Organism: Homo sapiens
Source: Enrichr library RNAseq Automatic GEO Signatures Human
Set type: genes differentially expressed between conditions of a GEO RNA-seq study

Up-regulated or higher (250):
MYLIP, TRIM56, VCAN, TNFSF18, PLTP, ZNF703, GLMP, GDF1, SHFL, CTSD, SPSB1, RELN, TM7SF3, TMEM234, SLC15A4, FNDC3A, MAFB, SERPINE1, PLA2R1, SLC2A12, KCNK12, NDRG4, SCN1B, ZSWIM4, IFIT2,
ABI3BP, SGK1, SERPINH1, METRNL, KRT8, TMEM64, ANKRD52, TRAM2, PLK3, LAMP1, RRAS, KCNK3, ADAM9, IL10RB, MMP2, MATN3, SSC5D, APOL3, LTBP4, BACE1, RFX2, DHH, RAB23, GLIPR1, CHRNE,
PIK3R2, MMP19, PLPP4, GPR150, PLPP2, EBF4, OLFML3, OGFR, MAPKAPK3, WDFY1, TRIP10, SIGLEC15, CD68, COL5A1, AOX1, SLC25A28, ADAM12, CSF1, C6orf47, RENBP, NAGLU, ERAP1, GRIN2D, TRIOBP, ITGB5,
FN1, TRIM69, CELSR1, PEDS1, MAF, SCARB2, FADS3, VSIR, CCDC69, HCN2, WIPI1, GRN, SSTR5, TGFBI, ASAP3, KANK2, AFF3, LRP11, SORL1, HSPA12B, CPQ, SMPD1, PDGFA, LRRC3, BMP6,
DSP, EGFR, TFEB, LAMA3, BTN3A3, ZDHHC2, RPS27L, SECTM1, FYCO1, ST8SIA6, B3GNT9, BST2, ANTXR1, SLC20A2, SCARA3, RAB43P1, BAMBI, GABBR2, NEK9, CRACDL, ITGA3, INHBA, FSTL3, INSYN2B, TMCO1,
P2RY2, COX7A1, TAF10, IGFBP7, JDP2, ZFP36L1, GBE1, TRANK1, ZNF32, STAT2, KLF2, NR2F1, MYL9, TOR2A, ANXA1, SLC29A1, NRK, MDK, ADAMTSL1, ZFAND3, RP11-7F17.1, SRPX2, DNASE1L1, MOV10, WHRN,
PDIA5, C6orf132, LGALS3, B3GALT4, STAT1, COPS7A, CAVIN1, SUSD5, PPP1R3C, IRS2, GADD45B, MN1, PLAAT3, CYBRD1, GABARAPL1, ITGA5, CHPF, ELF4, EHD1, RECK, ARL4C, PLXDC2, RFFL, NPTXR, TXNIP,
VEGFB, PLSCR4, ADAM23, NCSTN, SYNPO, SCN8A, DDX60L, FICD, NR2F2, ABI3, BTN3A2, ROBO3, HTR1D, EDEM2, PEAR1, ZBTB47, AEBP1, PHETA2, CLIC3, MRPL36, TMEM158, TINAGL1, CDH11, ELAPOR1, MAPK13,
APLP2, HTRA3, NT5C, TMEM54, ADAM17, DPYD, ART4, ENDOD1, S1PR3, TMEM37, LAMP2, CAMK1D, PPP1R13L, SEMA3C, NT5E, KRT19, SPOCK1, FAM234A, H6PD, CST3, BTN3A1, FAT1, GP6, USP18, TBC1D2,
TNS1, RBCK1, ANGPTL2, ARSA, SERPINE2, ZNRF2, B3GALT6, ECM1, GAREM1, P4HA3, TM6SF1, AKT2, CLDN1, EMP3, ITGA10, SDCBP2, AXL, AOPEP, DLL1, OSTM1, GBA1, HLA-E, CARD11, ARRDC2, NFE2L3

Down-regulated or lower (250):
TMCC1, PAFAH1B1, CYRIB, ANP32A, CFAP36, PDE4B, KRAS, LBR, AKIRIN1, ANKRD40, TADA2B, IQGAP2, PLEKHG1, RNF185, TRAK2, TMEM123, LXN, MLF1, KLF13, ARHGAP19, GRAP, TDG, FAM120B, LIFR, FANK1,
RRP1B, VPS37B, IMPDH1, ANGPT2, XPR1, ATP5F1C, SAMTOR, NDUFAB1, SAT1, UHMK1, AFAP1L1, APOLD1, SPTSSA, TMOD2, RNF181, WWTR1, CSRNP2, CLASP2, TNFSF4, SYT11, NRARP, CACUL1, KPNA6, LIX1L, GABARAPL2,
COA1, TAF9B, PTENP1, MAML1, TUBB3, ETS1, TRAF3IP2, SMIM13, RASD1, CCNC, PEG10, SELENOM, DDI2, FAM124B, TCF4, CAND1, B4GALT5, QDPR, RAD51L3-RFFL, RNF19A, SOX7, SEC23IP, NFIA, COX5A, SH3PXD2A,
ARHGAP29, VPS26A, PRR7, SCHIP1, PBRM1, ACOX1, GIMAP4, SUCLA2, RAB5B, RALGAPA2, FABP4, GPT2, UBE2J1, MRI1, KIT, ABCG2, ARHGEF15, ARMCX2, VHL, KLHL5, TMED8, SSX2IP, TMEM156, COMMD2, SETD3,
EXOC6, PLCB4, ASCC3, GMIP, LEO1, RND1, UBXN2B, C2CD4B, AP1G1, UTRN, LRRC36, STX6, RBM38, KIF5B, CHST1, SELENOI, CALM1, ITPKB, EHMT1, MYO1B, NLK, DNAJC5, CDC42SE2, MAGI1, ITCH,
NID1, DENND2B, ANKHD1-EIF4EBP3, CYP1B1, CD200, DUSP6, DNAJC25-GNG10, NBN, NDUFB6, THAP12, CHMP1B, ZMYM2, TMEM131L, TOMM34, RAB3D, PDHX, PPP1R2, UBE4B, ARHGEF7, CORO1A, CPA3, ANP32E, SEMA3G, CUBN, LRCH1,
HSD17B12, EIF1AX, VPS37C, CDC50A, BTF3, UBE3C, F2RL2, ABCA4, FRYL, SYNJ2BP, SERINC5, DDAH1, SKP1, CEP68, STK26, TOMM20, DACH1, SMS, TDRP, SPRING1, ETV4, STK40, PPA2, MEF2C, SLC25A24,
CSNK1A1, C5orf22, ACOT7, FLT1, EFCAB14, MARCHF5, MLLT11, SMAD1, KCNJ2, TSPAN13, NPTN, SLC45A4, N4BP3, PLEKHA1, NRAS, LRRC4, LTA4H, BICD2, ASRGL1, DEPP1, RASGRP3, SEC63, FAM107B, PLCB1, TLE1,
MAP7D2, ALAS1, CCT6A, MRGBP, SNX3, PCDH12, CHML, DPP8, FYN, PALD1, FAM234B, ARMC10, PTPN11, PRRG1, B3GNT2, IPO7, CXCR4, DLL4, UBE2W, KIF1B, CDK18, GIT2, EFNB2, PLEKHA8, CREG2,
HMG20A, ATP7B, POC1B, TCP1, RASSF3, MSN, CFAP298, PPP1R16B, GTF2IP4, CLDN5, PROSER1, PIK3CB, KCTD12, SERPINB9, NPM1, PREX2, ATP6V1A, TMEM181, HIGD1A, AFDN, GMFB, CBL, THUMPD1, RFC1, FAM135A

Set: Retroelements Repeats Ada2 Huvecs GSE151924 1
Study: GSE151924
